# DOT1L DELETION MOUSE GSE25911 CREEDSID GENE 455 DOWN

Organism: Mus musculus (genes given as human orthologs)
Source: ChEA3 benchmark signatures
Content: genes that go down after a single transcription factor is knocked out, knocked down or overexpressed (GEO study)

Genes (277):
ACO2, ADI1, AGA, ANKRD24, ANKRD27, ANP32E, AP3S1, ARPC5L, ATP11B, ATP5F1C, ATP5F1E, ATP5IF1, ATP5MC3, ATP5PD, B2M, BAZ2B, BLMH, BRK1, BSG, C1QBP, CAPN7, CCDC174, CCL3, CCR2, CCT2,
CD33, CD53, CD93, CDCA8, CDK16, CDK2AP1, CDK6, CETN3, CHCHD10, CHKB, CHSY1, CLEC4D, CMAS, CMTM7, CNPY4, CNTD1, COLGALT1, COPB1, COPS9, COX5A, COX6A1, COX6C, COX7A2, COXFA4, CSE1L,
CTSG, CTSZ, CUTA, DAZAP1, DCTPP1, DDX3X, DHDH, DNAJC10, DNPEP, DVL1, DYNLRB1, EEF1B2, EEF1G, EEF2K, EHD4, EIF1, EIF3E, EIF3F, EIF4A2, EIF4B, EMB, EMP3, ERBIN, ERO1A, ERP29,
EXOSC3, FABP5, FAF1, FAM168B, FHIP2B, FKBP3, FNBP1L, FRAT2, FTH1, FXYD5, GBP3, GDI2, GDPD3, GLIPR1, GM2A, GNG12, GPATCH4, GPX3, GSTM2, H2AJ, HADHA, HADHB, HEXA, HIF1A, HIGD1C,
HMOX2, HNRNPA1, HNRNPA3, HNRNPC, HNRNPR, HOXA10, HOXA9, HPGD, IFITM1, IFT38, IMPDH2, ITGA6, ITM2C, LAPTM4A, LENG8, LGALS1, LIG1, LMO4, LRRC59, LY6E, MACROH2A1, MAN2A2, MAN2B1, MANF, MARS1,
MDH1, MEGF8, MILR1, MIR155, MIX23, MORF4L1, MPND, MRPL16, MRPL39, MTARC2, MTM1, MTMR9, MYCN, MYEF2, MYL10, MYLK, NAP1L4, NDRG2, NDUFA9, NDUFB10, NDUFB11, NDUFC1, NDUFS2, NDUFS5, NEAT1,
NME2, NNT, NOP10, NOP53, NOP56, NSUN2, NT5DC2, NUCB2, NUDCD2, NUP88, OXCT1, P4HB, PDCD4, PEBP1, PHKB, PIK3IP1, PLAC8, PLOD3, POLR2M, PPP1R14C, PRELID3B, PRR13, PRTN3, PSAP, PSAT1,
PSMB8, PSMB9, PSME3, PTTG1, PYHIN1, RABGGTB, RANBP1, REPIN1, REXO2, RNF149, RNF7, RPF2, RPL13, RPL14, RPL19, RPL22, RPL23, RPL23A, RPL26, RPL27, RPL28, RPL3, RPL36AL, RPL37A, RPL38,
RPL7, RPL7A, RPL8, RPLP1, RPLP2, RPN1, RPS15, RPS15A, RPS19, RPS21, RPS23, RPS25, RPS26, RPS29, RPS5, SAA3P, SARS1, SDF2, SDHD, SELENBP1, SELENOW, SELL, SEPHS2, SERPINF1, SFR1,
SGK3, SHCBP1L, SINHCAF, SIX1, SLC39A6, SLC39A7, SLPI, SMIM14, SNHG6, SNHG8, SNORD104, SNRPD2, SNRPE, SNRPG, SPAG7, SPATA13, SRP14, SRP19, ST8SIA4, STING1, STUB1, SUB1, SVIP, TACC1, TAX1BP1,
TCP1, TET2, THAP11, THBS1, THY1, TIFAB, TIMM13, TLE5, TMED9, TOMM20, TRAPPC6B, TSLIG3B, TSPAN31, TUBB2A, UBA52, UBE2A, UBL5, UGT1A10, VMP1, VPREB1, WDR3, WSB1, YBX3, YWHAQ, ZBTB18,
ZFP36, ZSCAN26
